CPC006 WSUDLCL2 6H-l-690,488-10.0
Homo sapiens, Enrichr library LINCS L1000 Chem Pert

Set type: genes differentially expressed after treatment with a drug or compound
Resource: https://clue.io/

Up-regulated or higher (79):
- EFCAB11 (EF-hand calcium binding domain 11)
- ATF2 (activating transcription factor 2)
- ZXDB (zinc finger X-linked duplicated B)
- CAST (calpastatin)
- PPP1CA (protein phosphatase 1 catalytic subunit alpha)
- FAM13B (family with sequence similarity 13 member B)
- CFH (complement factor H)
- ATP6V1D (ATPase H+ transporting V1 subunit D)
- LOC1720
- HNRNPD (heterogeneous nuclear ribonucleoprotein D)
- ASCC3 (activating signal cointegrator 1 complex subunit 3)
- EPHA3 (EPH receptor A3)
- NPHS1 (NPHS1 adhesion molecule, nephrin)
- ABCB6 (ATP binding cassette subfamily B member 6 (LAN blood group))
- APEH (acylaminoacyl-peptide hydrolase)
- P2RY14 (purinergic receptor P2Y14)
- AP2S1 (adaptor related protein complex 2 subunit sigma 1)
- BOP1 (BOP1 ribosomal biogenesis factor)
- UTP25 (UTP25 small subunit processome component)
- PROM1 (prominin 1)
- ITFG1 (integrin alpha FG-GAP repeat containing 1)
- CADM4 (cell adhesion molecule 4)
- ZXDC (ZXD family zinc finger C)
- MARS1 (methionyl-tRNA synthetase 1)
- ARFRP1 (ARF related protein 1)
- IER3 (immediate early response 3)
- NPM1 (nucleophosmin 1)
- CCNF (cyclin F)
- RAD50 (RAD50 double strand break repair protein)
- ATP6V0A2 (ATPase H+ transporting V0 subunit a2)
- NRG1 (neuregulin 1)
- DNTTIP2 (deoxynucleotidyltransferase terminal interacting protein 2)
- AGL (amylo-alpha-1,6-glucosidase and 4-alpha-glucanotransferase)
- LSM14A (LSM14A mRNA processing body assembly factor)
- CBLL1 (Cbl proto-oncogene like 1)
- EPAS1 (endothelial PAS domain protein 1)
- NR0B1 (nuclear receptor subfamily 0 group B member 1)
- CEP76 (centrosomal protein 76)
- ZWINT (ZW10 interacting kinetochore protein)
- CD7 (CD7 molecule)
- NUP188 (nucleoporin 188)
- ABCA5 (ATP binding cassette subfamily A member 5)
- DECR2 (2,4-dienoyl-CoA reductase 2)
- BCAT2 (branched chain amino acid transaminase 2)
- MRM2 (mitochondrial rRNA methyltransferase 2)
- EPHX2 (epoxide hydrolase 2)
- TRIM13 (tripartite motif containing 13)
- ATF4 (activating transcription factor 4)
- FRMPD1 (FERM and PDZ domain containing 1)
- FBXO11 (F-box protein 11)
- GPER1 (G protein-coupled estrogen receptor 1)
- EIF1AX (eukaryotic translation initiation factor 1A X-linked)
- ADCYAP1 (adenylate cyclase activating polypeptide 1)
- CSHL1 (chorionic somatomammotropin hormone like 1)
- ISG20 (interferon stimulated exonuclease gene 20)
- ATP6V0C (ATPase H+ transporting V0 subunit c)
- BRD3OS (BRD3 opposite strand)
- KRIT1 (KRIT1 ankyrin repeat containing)
- NMT1 (N-myristoyltransferase 1)
- GABRG2 (gamma-aminobutyric acid type A receptor subunit gamma2)
- CUL9 (cullin 9)
- GOLGA2 (golgin A2)
- WASHC3 (WASH complex subunit 3)
- ANKRD49 (ankyrin repeat domain 49)
- STX1A (syntaxin 1A)
- HTRA1 (HtrA serine peptidase 1)
- C5 (complement C5)
- KDM6A (lysine demethylase 6A)
- NR0B2 (nuclear receptor subfamily 0 group B member 2)
- NPHS2 (NPHS2 stomatin family member, podocin)
- RELB (RELB proto-oncogene, NF-kB subunit)
- JAG2 (jagged canonical Notch ligand 2)
- GRN (granulin precursor)
- IDH2 (isocitrate dehydrogenase (NADP(+)) 2)
- NR2F6 (nuclear receptor subfamily 2 group F member 6)
- BIRC2 (baculoviral IAP repeat containing 2)
- TLCD3A (TLC domain containing 3A)
- GLUD2 (glutamate dehydrogenase 2)
- AAK1 (AP2 associated kinase 1)

Down-regulated or lower (51):
ADAM17, ADAMTS8, ADRA1A, AFF1, AGFG1, AGPAT4, AJAP1, ANKRA2, ASB4, ASXL2, AVEN, BCL2L1, CALML4, CAPN10, CD44, CD86, CDK10, CEBPZ, CENPS, CLCN7, DIPK2B, DNAJC1, FMO2, FN1, GAS2,
GSTZ1, HGFAC, IQSEC3, ITGB5, ITPR2, KRT10, KRT19P2, LPGAT1, NOL3, OR10J1, PAFAH1B3, PIK3C3, RASGRF1, SLC5A6, TCF12, TM4SF1, TNFRSF4, URI1, ZNF355P, ZNF79, ZNF821, ZNF83, ZNF862, ZNHIT2, ZNHIT3,
ZNHIT6
